Set: fisetin-579
Species: Homo sapiens
Database: Harmonizome dataset CMAP Signatures of Differentially Expressed Genes for Small Molecules
Set type: small molecule perturbation
Association: gene-small molecule associations by differential expression of gene following small molecule perturbation
Measurement: gene expression by microarray

Increased expression (99):
- ABCC3 (ATP binding cassette subfamily C member 3)
- AOX1 (aldehyde oxidase 1)
- APP (amyloid beta precursor protein)
- AVEN (apoptosis and caspase activation inhibitor)
- BCAT2 (branched chain amino acid transaminase 2)
- CAPN1 (calpain 1)
- CD248 (CD248 molecule)
- CD80 (CD80 molecule)
- CDH3 (cadherin 3)
- CFAP74 (cilia and flagella associated protein 74)
- CHMP4A (charged multivesicular body protein 4A)
- CIZ1 (CDKN1A interacting zinc finger protein 1)
- CKLF (chemokine like factor)
- CLIC4 (CLIC family member 4)
- CLTB (clathrin light chain B)
- CRTAP (cartilage associated protein)
- CTSF (cathepsin F)
- CTSZ (cathepsin Z)
- DKC1 (dyskerin pseudouridine synthase 1)
- EGR4 (early growth response 4)
- EMC1 (ER membrane protein complex subunit 1)
- EMD (emerin)
- ERCC2 (ERCC excision repair 2, TFIIH core complex helicase subunit)
- FAM131B (family with sequence similarity 131 member B)
- FHL1 (four and a half LIM domains 1)
- FOCAD (focadhesin)
- G3BP2 (G3BP stress granule assembly factor 2)
- GAS7 (growth arrest specific 7)
- GFUS (GDP-L-fucose synthase)
- GLP1R (glucagon like peptide 1 receptor)
- GM2A (ganglioside GM2 activator)
- GNB5 (G protein subunit beta 5)
- GPATCH4 (G-patch domain containing 4 (gene/pseudogene))
- GPR137 (G protein-coupled receptor 137)
- GRK6 (G protein-coupled receptor kinase 6)
- GUK1 (guanylate kinase 1)
- GULP1 (GULP PTB domain containing engulfment adaptor 1)
- H4C8 (H4 clustered histone 8)
- HECW1 (HECT, C2 and WW domain containing E3 ubiquitin protein ligase 1)
- HP1BP3 (heterochromatin protein 1 binding protein 3)
- IDH3G (isocitrate dehydrogenase (NAD(+)) 3 non-catalytic subunit gamma)
- IGFBP5 (insulin like growth factor binding protein 5)
- IQGAP1 (IQ motif containing GTPase activating protein 1)
- ITGB4 (integrin subunit beta 4)
- ITGBL1 (integrin subunit beta like 1)
- KIAA0894
- KLK1 (kallikrein 1)
- KRT86 (keratin 86)
- LMNA (lamin A/C)
- LRP8 (LDL receptor related protein 8)
- MAPK3 (mitogen-activated protein kinase 3)
- MAX (MYC associated transcriptional regulator X)
- MBTPS1 (membrane bound transcription factor peptidase, site 1)
- MINDY1 (MINDY lysine 48 deubiquitinase 1)
- MINK1 (misshapen like kinase 1)
- MRPL33 (mitochondrial ribosomal protein L33)
- MRPS34 (mitochondrial ribosomal protein S34)
- MUC5AC (mucin 5AC, oligomeric mucus/gel-forming)
- NAAA (N-acylethanolamine acid amidase)
- NADK (NAD kinase)
- NECAB3 (N-terminal EF-hand calcium binding protein 3)
- NPAS2 (neuronal PAS domain protein 2)
- NPDC1 (neural proliferation, differentiation and control 1)
- NPTXR (neuronal pentraxin receptor)
- NSMF (NMDA receptor synaptonuclear signaling and neuronal migration factor)
- ORAI2 (ORAI calcium release-activated calcium modulator 2)
- OTUB1 (OTU deubiquitinase, ubiquitin aldehyde binding 1)
- PADI1 (peptidyl arginine deiminase 1)
- PBX1 (PBX homeobox 1)
- PI3 (peptidase inhibitor 3)
- PLEKHO2 (pleckstrin homology domain containing O2)
- PLSCR3 (phospholipid scramblase 3)
- PLTP (phospholipid transfer protein)
- PTPA (protein phosphatase 2 phosphatase activator)
- PYGB (glycogen phosphorylase B)
- RECQL4 (RecQ like helicase 4)
- S100A11 (S100 calcium binding protein A11)
- SCD (stearoyl-CoA desaturase)
- SGTA (small glutamine rich tetratricopeptide repeat co-chaperone alpha)
- SIDT1 (SID1 transmembrane family member 1)
- SIGMAR1 (sigma receptor chaperone 1)
- SLC25A1 (solute carrier family 25 member 1)
- SMARCA1 (SNF2 related chromatin remodeling ATPase 1)
- SOD2 (superoxide dismutase 2)
- STAT6 (signal transducer and activator of transcription 6)
- STEAP3 (STEAP3 metalloreductase)
- TCF3 (transcription factor 3)
- TGFA (transforming growth factor alpha)
- TMEM8B (transmembrane protein 8B)
- TRAF3 (TNF receptor associated factor 3)
- TRBC1 (T cell receptor beta constant 1)
- TRIO (trio Rho guanine nucleotide exchange factor)
- TSR3 (TSR3 ribosome maturation factor)
- TUBA3C (tubulin alpha 3c)
- TXNL4A (thioredoxin like 4A)
- UQCC1 (ubiquinol-cytochrome c reductase complex assembly factor 1)
- USP39 (ubiquitin specific peptidase 39)
- WDR1 (WD repeat domain 1)
- WDR45 (WD repeat domain 45)

Decreased expression (100):
ABHD3, ADNP, ADO, ANKRD17, ARF6, BAG3, BCL10, BIRC2, BTG1, C11orf68, C2CD2, CCN1, CCNB1, CDC42SE1, CDCA4, CDCA8, CEBPB, CFAP20, CKAP2, CKS2, CLDN4, CLP1, CTR9, DKK1, DNAJB1,
DNTTIP2, DUSP4, EEIG1, EIF1B, EPHA2, FADD, FASTKD5, FOSL1, G0S2, GCLM, GIT1, GMNN, GOLPH3, HERPUD1, HJURP, HSPA1A, HSPA8, ID1, IER2, IER3, IMP3, JMJD1C, KIF14, KIF18B, KLF10,
KRCC1, LRRC47, LTN1, MAPK6, MFAP1, MID1IP1, MTCL1, MTERF3, MYC, NCOA6, NFKBIA, NUP62, NXT1, PEX11B, PHC2, PITPNB, PNRC2, POLD3, POP7, PPARG, PTRH2, QRICH1, RBM7, RGS2, RIN2,
RIOX1, RIPK4, RND3, RNF103, RNF139, RNF4, RPP14, SAC3D1, SERTAD2, SETD1B, SLC38A2, SMG8, SOX9, SRP19, SRSF4, ST3GAL1, TENT4A, TGIF1, TIPARP, TRIB1, TSC22D1, YTHDF1, YTHDF2, ZMIZ1, ZNF672
